nisoxetine-6496
Homo sapiens, Harmonizome dataset CMAP Signatures of Differentially Expressed Genes for Small Molecules

Set type: small molecule perturbation
Association: gene-small molecule associations by differential expression of gene following small molecule perturbation
Measurement: gene expression by microarray

Increased expression (98):
ABHD17B, ACO2, ACP3, ALDOB, APOC4, BGN, C10orf95, CA5BP1, CACNA2D1, CAMK1, CD14, CDADC1, CIB2, CNOT4, DENND5B, DLEC1, DLG5, DMP1, DNMT3A, DOK4, DSG3, DVL3, EDNRA, ELOVL5, EPHA1,
ETV5, FABP3, FABP7, FBLN1, FEZ2, FPR1, FRS2, G3BP1, GID4, GJA8, GK, GNRHR, GPR37L1, HMHB1, HP1BP3, HR, HTR1F, IKBKB, IL11, INO80B, ITGAM, KATNB1, KCNG1, KCNN2, KIF25,
LAMA4, LONRF3, LOX, MAN2A2, MBD2, MTMR8, MUC6, MVK, NEUROD1, NSD2, OR12D3, PARD3, PDE4DIP, PDPR, PEG10, PPP5C, PTPRU, RAPGEF5, RCAN1, RETREG1, RGS14, RNASE2, ROCK2, RUSC2, SAMD9,
SIRT4, SLC24A3, SMAD3, STK3, STX7, TAF1C, TAPBP, TBC1D19, TBCD, TCP10L, TLR8, TONSL, TPMT, TRBC1, TRIM2, UNC5B, UTRN, VCAN, VPS37A, WDR91, XRCC4, ZMIZ2, ZNF318

Decreased expression (99):
ADAP2 ADTRP AGO1 ANKZF1 APLP1 BAHD1 BCAS1 CACNA2D2 CACNG1 CAMKMT CDH10 CDON CEL CEP85 CHCHD3 CINP COX6A2 CRADD CYP1A1 CYP26A1 DAPP1 DCAF13 DNAJB2 DNAJC28 DYSF
EDAR EMID1 ERN2 ERO1A FAM120C FGL1 GATA4 GEMIN8 GFPT2 GPRIN2 GRTP1 GUSBP3 H1-5 H2AC17 H4C1 HIRA HMOX1 HNRNPUL2 HYI KLHL25 LENEP LIME1 LINC03124 LLPH LZTS3
MAP3K1 MBTPS2 METTL16 MTHFSD MYO1F NFS1 NPFFR1 ONECUT2 PARP12 PCK1 PDGFD PDK4 PECR PER3 PHACTR4 PLAT PLCB3 PLCXD1 PRRG4 RAB3IL1 RHBG RIPK1 RNF126P1 RNF19A RPL10L
RUNDC3B RUSF1 SARS2 SCYL2 SECTM1 SH2D4A SMPDL3B SUV39H2 TAGLN TDRD7 TGFB1I1 TIGD6 TOPORS TRPC4AP TTBK2 UBE2NL UBXN6 UNC119 UNC93B1 VIM ZBED1 ZNF428 ZNF747 ZSWIM1
